# Cell-essential genes in OCI-AML-5

Organism: Homo sapiens
Source: BioGRID ORCS
Library: Focused Ras Synthetic Lethal Human CRISPR Knockout Library (CRISPRn, knockout, Cas9)
Format: Pool, negative selection
Genes scored: 18663
Analysis: Log2 Fold Change (L2FC)
Hit criterion: Score.1 (CRISPR Score (CS)) < -1.0
Study: Wang T (2017), PMID 28162770

The Wang et al., 2017 library contains the Wang et al., 2015 library + a sub-library targeting 497 additional protein-coding genes

Hits (2942):
RPL23A, RPL18, RPS3A, IMP3, RUVBL2, POLR2J3, RPL32, BCL2, RPL6, RPL36, GOLGA6L1, RPS8, CAD, RPL9, RPL8, WDR75, CDC45, ATP6V1A, TXNL4A, DBR1, RPS19, HSPA9, RPL15, BUB3, TRMT112,
EEF2, RCC1, GINS2, WASHC1, RPS18, DHFR, RNGTT, CCT3, EIF2S1, FARSA, YARS2, XPO1, RPL10, ALDOA, RPS27A, ESPL1, PRPF8, CCT2, SNRPF, RPS12, QARS1, SSU72, PFAS, RPS6, CTPS1,
PSMG3, NELFB, PTPMT1, DYNC1H1, RPS16, DDX56, HSPA5, SMC1A, DTYMK, EIF4A3, RPL13, DNM2, SARS1, PELP1, RPS7, CDC16, RRM2, SRSF2, MARS1, NSMCE3, SNRPD3, DDX21, RPP21, RPL3, DPAGT1,
POLR2J2, PMVK, PRPF19, RPS11, POLR1B, BUD23, ALG2, SOS1, AURKB, HARS1, SF3A1, ATP2A2, RPS10, EIF5, ARL2, VCP, ENO1, SNRPD1, POLR2J, TIMELESS, TERF2, GPN2, RPL23, WDR43, TBCC,
ECD, U2AF2, GFPT1, RPS2, RPS23, TYMS, RPS14, CDC20, ZNG1C, ZNG1E, ERCC2, CDIPT, PRMT5, POLR2B, GPN3, DHODH, RPS13, GMPPB, ANAPC11, NPIPA1, HDAC3, AFG2B, RPS15, PCNA, PRPF38B,
PWP2, RPL37A, RPS25, EIF6, RPL7A, TONSL, SS18L2, RPL17, RPL37, TUBGCP2, FKBPL, RPS4X, POLR2L, RPL14, OGDH, CFAP298, GART, DDX20, YRDC, CPSF1, H2AC18, H2AC19, DHDDS, FPGS, RAD9A,
DDOST, RPS15A, CDT1, NAA25, SF3B3, HNRNPU, IGF1R, MCM3, PKM, PRIM2, AIRIM, TAFAZZIN, ATP1A1, ATIC, DKC1, POLD2, RPL13A, PHF5A, TKT, RBM14, RBM14-RBM4, HAUS5, RPL35A, POLE, SMC3,
NHP2, RPS5, MYC, RRM1, MCM7, RPL18A, EIF2AK4, PSMD14, ZNG1F, RPS9, HEATR1, PES1, RFC3, NUDC, UMPS, PUF60, SIN3A, UBA1, XRCC3, EIF3D, MARS2, EXOSC6, NUP85, CSF2RB, VARS1,
IARS1, EIF4A1, HSPE1, RPL24, PGK1, TARS1, POLA2, USP17L21, TELO2, TFRC, 729574, SEC22B, PPP2CA, RAN, NRDE2, VPS28, ATP6V0C, EMG1, NDC80, SKIC8, LIPT2, RPS3, SRSF1, SPOUT1, CBFB,
MVD, DDX23, PAFAH1B1, POLR2C, RBM19, HNRNPH1, NOL6, RPL5, FAM50A, PSMC3, NCAPH, EXOSC4, PGD, FNTB, DHX33, RPS17, TWNK, NAA10, NUP160, DDX54, RAD51D, SEC61A1, POLR1A, SMU1, TARS2,
USP5, CSF2RA, TSEN34, BUD31, PPM1D, ADSL, RPL11, MED1, SPC24, POLA1, PREB, CLP1, WDR55, BYSL, ATP6V1B2, RACK1, ANKLE2, IRF8, RUVBL1, ATP6V1F, RPL38, POLE2, WDR3, HAPSTR1, GNB1L,
POLR2I, PRPF31, SAE1, POLR1G, DOLK, CTAGE8, CIAO2B, ISG20L2, TUBB, NSMCE1, MRPL57, RSL24D1, SNRNP25, RPL27A, UBA3, TPI1, DNAJC9, DHX15, UBE2M, RPL35, CIAO1, PDCD2, TRAPPC1, AQR, GOLGA6L4,
NOP58, MDM2, EIF3CL, DDX49, RPL30, EEF1A1, PSMB7, PPAN, PPAN-P2RY11, ACO2, WDR18, NOC2L, PLK1, NOP16, SNRPD2, PSMB6, EARS2, TTI1, CYCS, TUT1, EIF3G, MRPL41, PNKP, HNRNPL, RPS28,
NPRL3, MYBBP1A, NFS1, FDXR, TRRAP, MCM2, EIF2S3, RFC2, DHX30, LAS1L, TIMM10, FBL, DIS3, ITPK1, CLNS1A, PRPF6, OSBP, UTP23, ORC6, SHQ1, TSR2, PSMA7, KIF11, CENPA, DNLZ,
CENPM, BCS1L, WDR1, ATP6V0D1, GEMIN5, CCT5, HCFC1, CDCA8, DAD1, EIF1AD, LDB1, INTS11, TAF6, SMG5, WDR74, PPAT, SDHA, FARS2, SF1, USP7, PSMC5, RPLP0, RPSA, RNF40, ATP6V0B,
IPO13, NUDT21, HSCB, ZPR1, POLR3H, SEPSECS, PHB2, CDK1, PSMD2, GLRX5, INTS1, MAK16, NARS1, NCBP2, DNAJA3, MASTL, POLR2A, CTC1, HMGCR, MED12, RPL7L1, MCMBP, EXOSC8, THOC3, AKIRIN2,
SNAPC4, ACLY, AP2S1, HSD17B10, URB2, CCT6A, NLE1, MCM5, THOC2, POLR1C, GET1, UBA52, GAPDH, PMF1, LTO1, LTV1, ATP5F1D, CDAN1, DMAP1, TP53RK, RPTOR, COPS6, GRWD1, RNASEH2A, GUK1,
PSMB3, MED8, PFDN6, SRBD1, NCAPD2, RFC5, RTEL1, PCID2, XAB2, LIAS, DDX1, HUS1, SPI1, NUP98, EIF3B, NOC4L, ZNF574, ADRM1, TBCD, MTG2, VPS25, EIF3C, CUL1, RPLP2, RPP30,
EFTUD2, NOTCH2NLA, TBC1D3, PET117, EIF5B, RFT1, VPS52, KPNB1, NOP2, MRPS16, UHRF1, ZBTB11, CPSF2, HINFP, ATP5F1B, SF3B5, HMGB1, TSR1, INTS3, USP17L12, CCT4, BRD1, ANAPC2, NOP9, BCCIP,
COASY, CCNH, EIF3I, NPLOC4, POP5, FAU, DTL, UTP20, TBC1D3F, PSMA2, RPA1, CYC1, GNL3L, DCTN5, POLR2G, SCO2, CDC23, DDX18, GTF2B, E4F1, IRS2, MAU2, ABHD11, GTPBP4, METTL16,
SLC7A6OS, TSC2, H2BC21, RPL4, TRMT61A, YAE1, INTS5, IRF2BP2, NUP214, SMC5, RABGGTA, GATA2, WDR33, MVK, SON, ABCF1, GADD45GIP1, UQCRC2, YARS1, CDC123, PRIM1, HAUS8, PRMT1, PGM3, RAE1,
TRAPPC5, PGAM1, DCLRE1B, RPP38, POLG2, KARS1, EIF3A, SUPV3L1, NAMPT, EIF4G1, PEDS1-UBE2V1, CCT8, NUP43, PSMD11, GTF3C1, PNO1, INTS9, ATP6AP2, H3C13, LMO2, AARS1, RPAP1, EXOSC7, SRCAP, DLST,
MICOS10, H3C15, H3C14, ANAPC4, ERCC1, CDCA5, LRR1, RARS1, MRPS18B, FAM86B2, GTF2H4, SEPHS2, MRPS6, RABGGTB, MFAP1, NSF, RAD21, TRMT5, TBCA, RPL26, ARHGAP45, RPS29, LSM2, PMPCA, KAT5,
CCT7, SNRPG, DCTN3, CDC73, MDN1, MRPS34, RPN1, TMX2, SRSF3, ERCC3, NOB1, EIF2B2, DDX41, CHORDC1, MCL1, PRPF4, GAB3, COX15, RNASEK, RGPD5, RGPD6, COPS3, DCAF7, NDUFA13, PSMB4,
ZNHIT6, AHCY, CROCC, RRS1, TARDBP, UROD, PSMC2, TRAIP, MRPL39, ETF1, GOLGA6A, CSE1L, ACTB, CPSF3, MPHOSPH10, RPL12, COX6B1, UQCRC1, ANAPC5, SBDS, SMC2, DUT, DHX35, H2BC18, WEE1,
CFL1, DARS1, RAD51, TOP1, DDX46, CDC5L, NBPF10, TTC1, SAMD1, NAA15, PTMA, OGT, PAICS, YTHDC1, ARMC7, TCP1, GFI1, UBL5, PPP2R1A, NPIPB5, ISCU, H2AC14, HYOU1, NUP62, NOM1,
SNRNP200, SRRT, ALYREF, GPKOW, NSL1, PPCDC, HAUS1, RNPC3, USP39, FARSB, SARS2, GPS1, IPO9, CKAP5, MDM4, TSLIG1, GRPEL1, EPRS1, RPL31, RPL7, PSMA1, NUTF2, NDUFAB1, GTF3C4, KDM8,
MRPL43, GFM1, POLR2F, PSMG4, SNRNP35, POLG, UTP6, ZNF622, DIMT1, PPIL1, DDX27, DAP3, PPP1R11, RPL34, UFD1, NOL10, BIRC5, CDK6, MTHFD1, MFN2, DOHH, PPP1CB, RARS2, COX11, INCENP,
WDR82, ATP6V1G1, TTC27, ORC3, DAXX, PEDS1, BRF2, DNAAF10, RAD51C, CERS2, RPL10A, PAK1IP1, WDR77, WDR12, XRCC5, TRAPPC4, CARS1, MRPL20, PWP1, SNU13, SF3A3, CDK9, H2BC3, U2AF1, BANF1,
MRPS25, H2AC20, TICRR, ACTL6A, GCN1, H2AC21, SPDYE5, SART1, VPS53, FBXW11, CHMP6, LSM11, MED18, UTP14A, MRPL28, ADSS2, DHPS, POLR3A, CHTF18, MRPL38, SAMM50, SPAG5, IMP4, MYB, SF3A2,
DCPS, MRPS11, SRRM2, FANCD2, HMGCS1, HAUS7, NCAPH2, NUP93, PSMD4, RCL1, USP37, PSMA3, TBCB, PIK3C3, SEC13, COQ4, HNRNPK, RANBP3, SNAPC5, NDOR1, ABCB7, GATB, RMP64, PHB1, XRN2,
COA7, PSMG2, ELP6, PRC1, NKAP, TANGO6, CDC27, NGDN, CENPW, HNRNPA2B1, ELL, MED9, ATR, DDB1, EIF5AL1, MSTO1, NRF1, AFG3L2, EIF2B3, NUBP1, CDK7, ATP5F1A, RBM39, ATXN2L, MED11,
AASDHPPT, SRSF7, NAT10, PSMA6, HAUS3, KDM1A, DDX47, PPIA, PABIR1, ELP3, CDS2, RNH1, GINS3, NCAPG, ESS2, DONSON, GMPS, TUFM, ANKRD11, UTP25, GEMIN8, NVL, SLC25A26, MED30, AK6,
DDX10, RBM8A, MRPL10, NUP133, CHEK1, PPP6C, SCAF1, FZR1, NSA2, OSGEP, SYF2, CDK13, LIG1, MYH7B, PTPN23, SDAD1, CWC22, UTP4, SNUPN, EEFSEC, ROMO1, KIAA1614, SNRPA1, GTF3A, PSMC4,
RNF113A, SKA2, DPH3, PAGR1, DPY30, ZMAT2, AP1G1, POLR3E, GOSR2, DCAF1, LARS2, SRP19, PDSS2, UPF2, ZC3H4, PARS2, TBC1D3C, CDC37, H2BC7, DNAJC11, RNF4, MED24, WARS1, ZMAT5, DNMT1,
MTPAP, MMS22L, PRELID1, CTAGE4, KLF16, RPS21, RPS20, TPT1, RRN3, LSM12, GTF2H3, TERT, IMPDH2, FANCI, IARS2, MAD2L1, NSRP1, GEMIN4, MCM3AP, MICOS13, ILF2, WNK1, SHOC2, RPL29, NUS1,
PPWD1, PPA1, RBM25, POLR1H, RBX1, RPL27, POLR2D, SUPT6H, GNL3, PCBP1, ZBTB7B, CSTF1, PLK4, COX5A, INTS4, NPIPA5, LARS1, STK11, ZWINT, POP4, RTCB, GCLC, SDE2, SGO1, KANSL2,
IPO11, PCF11, ACIN1, PPFIA4, CARS2, TRNT1, TRPM7, NDC1, SEH1L, MRPS26, ZNHIT3, MRPL46, RTF1, EIF5A, HEMK2, RBM28, CEBPZ, PGS1, COPB2, EXOSC2, TFIP11, ACTR8, DDX51, CCDC116, COPE,
PSMC6, AFG2A, TRAPPC11, DHX37, LONP1, LSG1, URB1, USP17L19, BUB1B, EIF2S2, CTR9, NAA30, MAT2A, TAF1C, HNRNPC, NUF2, FAAP100, ZBTB17, TUBGCP5, SUPT5H, DPH3P1, ARID3A, NUP205, EXOSC10, QRSL1,
GPX4, H2BC4, MCM6, TUBA1B, DLD, MRPL4, RPA3, LUC7L3, CAPZB, POLR2E, TAF3, FEN1, MRPL17, SCRIB, H2AC13, ATF4, ZNG1A, CIAO3, TEN1, TSEN54, LETM1, COA5, PPP1R10, TBL3, NELFA,
PTPN11, SLC5A3, CENPI, MAGOH, PI4KB, LIG3, CSNK2B, LSM7, SUPT16H, AAMP, HMGB3, NAA50, RCC1L, PRDM10, RPE, ZNHIT2, POLR3C, MAX, SACM1L, SF3B2, ABCE1, HJURP, TBC1D3H, YJU2, REXO1L1P,
RRP9, BRMS1, SENP6, AK2, SDHB, DDX24, NUP88, VPS13D, HARS2, NXF1, PSMB2, CHMP2A, TAF1, CENPK, GFER, GSPT1, DNAJC17, RBBP6, RPL17-C18orf32, DHX8, MED21, UQCRFS1, RBM22, DCTN2, POP7,
TRMT6, KAT8, RNF187, RANGAP1, TTK, TUBGCP6, GGA3, CHMP4B, CCND2, MED20, SMG1, PPA2, CEP131, ISY1-RAB43, MCM4, USP35, PPCS, SNRPE, TOMM22, TUBG1, LIPT1, SOD1, GINS1, MRPL53, NCAPD3,
ATP6V1D, TERF1, BAP1, FURIN, TRIM52, TRIM28, NOL9, RIOK2, MTREX, UTP3, WDR25, DCTN1, DHX38, MED22, TAF13, WDR46, GABPA, MYBL2, PKMYT1, RRP12, FIP1L1, HGS, TRAPPC8, NDUFAF3, TFAP4,
AP3D1, IKZF1, FAM86B1, CNOT3, DHX16, DSCC1, PPP1CA, LAIR1, COX4I1, DHX36, EBNA1BP2, USO1, ATP6V1E1, THOC7, TRIM73, IPPK, TBC1D3B, VMA22, CSTF3, MYH9, STN1, SHC1, CFAP20, FNTA, ESF1,
CDC7, LAD1, TOP2A, RPP14, SNRNP70, MYOC, HTATSF1, PRCC, TEDC2, KIFC2, NIP7, LENG1, CTCF, EMC7, MEPCE, RAB5C, RPLP1, STAT5B, USP8, NIPBL, DDX11, PRORP, EIF2B1, ASH2L, SGF29,
PPIL2, RAD17, AARS2, ELAC2, ZNF407, SCAP, GTF2H2C, UPF1, UTP15, COG3, H2BC26, PSTK, GTF3C2, H2BC15, PABPN1, RPL36AL, ADAT3, IPO7, PDE12, CACTIN, NOL12, IGBP1, KIN, NPIPB6, DGCR8,
GOLGA6D, ATP5MF-PTCD1, PTCD1, ANP32CP, ICE1, TFPT, RNMT, PSMD3, KTI12, GOLGA8O, NHLRC2, DAZAP1, GLE1, PRPF3, ACTR5, GTF2F1, SOD2, CEP57, CMTR1, PPIE, SCGB1C1, TNPO3, UBTF, PPIAL4D, BPTF,
SPDYE6, TRABD, YJU2B, ISY1, ERH, TIMM44, VARS2, WDR36, SPATA31A5, TAF2, KRR1, TADA3, ADAMTS8, CEP55, TEFM, H4C14, H4C15, IBA57, ISCA1, RACGAP1, COPA, IRX6, TPX2, FDX2, SRPRA,
ILF3, COX7C, PSMD6, FXN, TEDC1, MED14, ORC1, PPM1G, SRP9, CEBPA, COPB1, GOT2, PSMC1, RIOK1, RUMY4, MOCS3, PDRG1, PPP4C, THOC1, CES2, TCF3, ZNF335, CWC25, PNN, CTAGE9,
ATP13A1, NDUFA11, PCYT1A, SURF6, TIMM29, NPIPB9, TMEM258, TOMM40, NRBP1, RECQL4, TCOF1, CCNA2, GAK, CCAR1, RRP1, SAP18, SEM1, SINHCAF, POLD1, TBC1D3G, METTL3, COPS5, U2SURP, XRCC1, CHD8,
PSMD13, DNTTIP2, SUDS3, GATC, UBE2I, SPATA31A7, MEAF6, NOP10, WDR5, RTF2, ERCC4, RPL19, ZNF367, ADIPOR2, COG4, CTU2, TAF1A, CENPN, RPP40, SUZ12, SAP30BP, TRIM49D2, AURKAIP1, NBPF15, EIF3E,
SNRPB, APOBR, MRPL55, MYT1L, MGAT1, NUCLEOLIN, PMPCB, RNASEH2B, NCBP1, PRKRIP1, DARS2, CHERP, ISCA2, CHD4, SRRM1, CUL2, EIF2B4, MBD3L3, NUP54, SART3, ANLN, MBTPS1, WDR24, CEP192, WTAP,
MRPL34, NMT1, SPPL2B, TAF1D, ZNG1B, LSM3, POLR1E, PRPF38A, TEX10, POTEE, ARHGEF35, GTF2A2, TOMM20, VPS51, ATP6AP1, YEATS2, RBBP5, NEFM, METTL1, THG1L, WDR83, CSNK1A1, LENG8, PTBP1, MBD3L4,
MTOR, INTS2, DDX52, UXT, TTI2, WDR4, SLC35B1, MRPS27, TAF1B, SUGP1, PRMT7, SF3B1, TRMT10C, DYNC1I2, GOLGA8J, EXOSC1, CLSPN, MRPL2, ACTR10, H2BC5, JAK2, TTC4, AHCTF1, KMT5A, SRP54,
TAMM41, PDCD7, BRIP1, CCDC27, RPF2, TRIM49D1, MCAT, SPRR2B, SETD1A, TTF1, CAB39, RINT1, EXOSC3, EPPK1, MRPL11, SNIP1, AGBL5, ZBTB35, AP2M1, NOP56, UBB, SKI, SF3B4, C19orf53, KANSL3,
MRPL15, CTDSP1, PLRG1, CDC6, CWC15, ARNT, HSPA14, MIPEP, CMYA5, PDCL, RAD51B, RALGAPB, ZFP36, GSS, MEX3C, ANAPC10, NUBP2, ABT1, XRCC6, EMC2, MMGT1, RFC1, CCDC59, MRPS18A, REV3L,
ATP1B3, EIF2B5, ACD, CENPE, ALG1, SNF8, ALG11, ARFRP1, FANCG, HIVEP3, PRPF18, WRAP53, XYLT2, POLR2H, RPA2, METAP2, MRPL51, POLRMT, CRELD1, NUDCD3, POLD3, TBCE, NELFCD, CCNK, GTF2H2,
MRPL44, SRGAP2B, SRGAP2C, FTSJ3, RPUSD4, COX10, H2AZ1, TOP1MT, VPS16, DHX9, MIS18A, TAF5, AGAP9, BUD13, TRIR, MRPL12, NPM1, BRF1, ELP5, OXA1L, POT1, ARL17B, SPRTN, H2AC11, SCD,
AAGAB, GNL2, SNRPC, COPS4, FANCE, SNRNP27, ACTG1, ATXN10, H2BC9, MRPL14, TRUB2, VPS72, AGO2, GTF2H2C_2, PDE4DIP, SDHC, VPS29, ARCN1, AURKA, MPND, PPP1R9B, MRPL3, KRI1, LYL1, NUP155,
ADAMTSL5, PSMD7, GOLGA6L10, NMD3, R3HCC1, SDHD, ALG14, DDX55, RBMX, NCAPG2, CRNKL1, PSMD8, ARID3C, GADD45B, GCSH, MRPL23, MTBP, TUBB8, SLC41A1, FNBP4, HSPD1, TUBGCP3, NBPF14, GRB2, RPRD1B,
MRPL48, SMC4, RUMY2, ALAD, GOLGA8N, KIF18B, ZC3H3, INO80, PFN1, ACTG2, MROH6, PHF12, SPRR2D, POLR1F, MBD3L2, YKT6, YY1, EIF4G2, NAA20, NFYC, PAM16, SPRR2A, MRPS22, PHLDB3, UQCRH,
ZACN, CCER2, TRA2B, AXIN1, H3C11, NFYA, PFDN5, COX17, NSUN4, PISD, RTTN, ZNF710, PABPC1, PRELID3B, AHCYL1, PDSS1, UNC45A, KIF23, RBBP4, ZNF445, DYNLRB1, PFDN2, ACBD4, RHPN1, ZNF705A,
EXOSC5, CRACD, PLEC, ZEB2, KRTAP10-6, LSM4, AFMID, CDIN1, SEC23B, GGPS1, PPP2R3C, CLEC18C, MRPS24, CUL7, NAF1, FBXO41, CFAP184, PRKAR1A, SRPRB, CDC26, LCE1C, MRPS14, GOLGA6L9, TNNT2, ACRBP,
POLR3K, AKAP17A, H2BC12, KAT7, PMM2, RHBG, TAF7, ZCRB1, PFDN1, RPS19BP1, GNB1, ZNF646, MRPL19, PTCD3, METTL14, NCAN, H3C2, RAB11FIP1, XPO5, DNAJC16, TACC3, NOP14, HUWE1, TEAD2, GARS1,
RUNX1, ANKRD20A2P, MED7, AGAP4, MRPS2, PPP1R7, CENATAC, CUL9, GTF2H1, SPATA31A3, VMA12, DOCK6, GOLGA6B, SEC16A, NAE1, RBBP8, H2BC6, HDAC8, TMEM130, CTDP1, H2BC13, PHF1, SEPTIN7, GET4, OIP5,
MDC1, NBPF1, ALAS1, CHGA, MRPS21, WDR7, MED19, WNK4, NSMF, SHMT1, PRRC2C, MMS19, PPARGC1B, UBE2Q1, CLASRP, KMT2B, SLC25A42, CYB5B, TSLIG3C, LIN9, RPL39L, NUDT4, TRAPPC3, BRIX1, SULT1A3,
SULT1A4, LCN10, RNF168, SLC23A3, TUBA1C, NDUFS2, NOL7, FOXD4L3, PSMD9, NOPCHAP1, PDAP1, PSMA4, UNC119B, FDX1, DNAJB2, LURAP1L, WDR26, GINS4, CINP, SPTBN5, PRR12, COX5B, NUP153, PSMD12, SLC4A5,
ARIH1, PFKL, C6orf132, CHMP1A, UNC13D, CASC3, NAPA, CHTOP, TMEM63B, RGPD8, ODF4, ANKS1A, DNAH10, PSMB1, SMARCB1, FUT6, PNPT1, UBE2T, CCDC12, GTF2E2, PLA2G4E, STAG3, HYPK, RFK, C3orf38,
SYVN1, AKIRIN1, NBPF12, TRIM74, COG7, HAUS4, MAD2L2, ARF1, FSTL3, ZBTB4, PLEKHG2, ZBED4, AHR, ZNF219, NOLC1, ZBTB7A, ARHGAP40, MBD3L5, MRPS5, PGAP6, MRPL9, MRPL18, NUP188, SSRP1, MED31,
PPP1R15A, PPP1R13L, NEDD8, CNOT1, SUGT1, NCOR2, GET3, RBM5, AAAS, ALG13, RMP24, CHAF1B, FIGNL1, PI4KA, PIAS4, H2BC8, RILPL1, THOP1, TTF2, RUMY3, FANCL, PNISR, KRTAP2-3, PILRA, REXO1,
ZNF830, LCMT1, EXTL1, EP400, MIMS1, KAT2A, CPSF6, DDIT3, CSNK1D, SHMT2, FAM163B, MICALL2, ANKRD20A4P, CHLSN, EMC6, MRPL45, RBM17, WNT9A, FAM86C1P, DSN1, GTPBP6, HSF1, SARAF, WDHD1, EED,
NUMA1, EIF3H, YEATS4, ANKLE1, DYNLL1, GOLGA6C, CIP2A, COQ2, MED17, SLU7, PSMA5, GTF2E1, RIC8A, STRAP, ACSL4, MROH2A, KANSL1, DDX28, FIS1, HNRNPCL1, NOL11, PDCD2L, TOPBP1, CEBPE, DDX19A,
CNTN2, MAP2K7, SECISBP2, ACP5, IER2, KIF21B, MRPS23, PSMG1, TSEN2, YME1L1, HIC2, MED26, ARPC4, PAXIP1, PAF1, DIDO1, PPP1R2, TEF, NDUFAF8, EFCC1, FBXO5, NBPF11, ATRIP, KIF13B, NRBP2,
COPS2, THOC5, DPY19L2, MFSD12, COX20, IFITM3, KISS1R, TUBD1, GTF3C3, H2AJ, INTS8, RFC4, RPN2, REX1BD, TRIM41, FOXD4L6, RGP1, FAM185A, MBD3, SCO1, STAB1, ECT2, POLR3B, VASN, RPAP2,
BRCA1, YLPM1, FGD5, SIRT6, SPAST, DPH2, GGTLC2, MRPL33, PWWP3A, KMT2C, SPRR2E, USH1G, NIFK, SLC25A3, WDR70, CENPV, CPSF4, CNNM3, FMNL2, SLC4A7, TRNAU1AP, CCDC43, MYO18A, SLC6A9, WARS2,
ACAD9, ELP4, POP1, CEP43, KDM2A, SMC6, EMC3, POLR3D, SIPA1, SMARCA5, UVSSA, ZC3H18, BRD8, SLAMF1, ABCA7, NCBP3, LINC03124, GAR1, LMO7, RSPH1, LRRC37A2, ZMYND8, ELOC, ZNF217, AATF,
EPB41L3, SPCS2, USP10, ACTR2, UTP18, MRPS18C, PIH1D1, SSBP4, SHOX2, NACAD, ZFP36L2, BAZ2A, CCNF, GRIN3B, PRAMEF6, BASP1, CD74, MCRS1, TRIAP1, H2AC7, RUMY1, FANCA, UTP11, NYNRIN, SRP72,
TAF8, TTYH1, MRPL52, NSMCE4A, SRFBP1, NPIPB3, ARGLU1, CCZ1B, KLHL11, PMF1-BGLAP, SCFD1, MAP3K1, MRTO4, TAF15, BTAF1, NUTM2B, IQCN, ZNF598, OXSM, CTXN1, HDGFL2, CCZ1, MAPK15, SMARCD1, FAM20A,
NOC3L, RAF1, MTG1, GEMIN2, NOL8, NPIPA7, NPIPA8, FBXW9, TCERG1, KRTAP5-3, WIPF1, DPH5, VRTN, CRAMP1, H2AC15, MRPL13, OTOF, TSFM, FERMT3, ARL6IP4, GFUS, XRCC2, EXOC3, RXFP4, ZBED1,
NPM2, PSMD1, WAPL, ZNF286B, HNRNPH2, NUP58, ATP5PB, ENY2, BRD10, MARVELD3, C9orf163, UNC79, CCDC137, EPS15L1, GRAMD4, PPP1R18, CENPH, FANCF, COA6, DPP9, GARIN5A, HEATR5B, LMNB2, HROB, RAVER1,
CCDC124, SHE, ZNF236, ERAL1, PRG4, VMP1, EPS8L3, RUNX2, TNPO2, ZNF675, EIF3F, SBNO1, KDM2B, MAP2K3, SP1, TPGS1, CCAR2, SEC61G, ESCO2, CHAF1A, HOXD9, COQ6, CTDSPL2, EHMT2, SIK1,
TXNL4B, MRPL16, SHANK3, CEP170B, PPIAL4E, PPIAL4F, PDCD11, SNAPC2, H3C8, MEX3A, FOXD1, SSTR3, TUBB3, DYNC1LI1, TSC1, USP36, ATXN7L1, LINGO4, ARL17A, GRK1, ATP5ME, GAGE2A, CYP27B1, VMA21, AGT,
FCF1, IL9R, SLC16A3, SRPK3, APC2, SMG7, SRP14, CXXC1, EXOSC9, PGGT1B, FBXO7, SNW1, UQCR10, SLC52A1, VBP1, CDK11A, PDCD1, EBI3, GDF1, MAST1, PRKCSH, ZNF431, CALR, H3-3A, TFAM,
EXOC3L4, PRPF40B, ANXA9, BUB1, CALD1, CD2BP2, INTS6, UQCRQ, GP1BA, NLK, NDUFAF1, ATAD5, DRG1, EMC1, MTMR9, FRG1, JAK1, RYR3, CDK12, SYS1, TP53TG3, TP53TG3B, TP53TG3C, IGHMBP2, NDUFB8,
PLEKHM2, PPIAL4C, CCDC144NL, PPIAL4A, DICER1, HEXIM1, MAD2L1BP, UNC13A, CENPT, CTU1, MROH7, CWF19L2, CRACR2B, GLIS1, CFDP1, VEZT, LRWD1, TOP3A, MYO1F, MTCL3, CNOT2, NLRC5, P3H3, CREBBP, PAK2,
RPF1, KMT2D, SFMBT1, RUNDC3A, FAM153B, MTERF4, USP17L3, WSB1, KNTC1, RILPL2, RAD1, ZNF492, ACTR1A, DCAF15, FAM133B, IGFN1, FLYWCH1, SKA3, SOX4, HCLS1, HAUS2, HSD11B1L, SUB1, ATP5PO, OTOP2,
STT3A, ZMIZ1, ZNF316, CNTROB, SFN, TRIM44, ADAT2, SPTB, CNOT9, REM2, SETDB1, TBXA2R, ENTREP3, MNT, SRSF10, SYT8, FBXL17, H2BC11, MED10, ZSWIM4, LMNA, NDUFA9, CRTC1, FOXD4L5, LRPPRC,
C8orf33, PRXL2B, FOXD4L1, LUC7L2, GSE1, TAF10, BICDL1, FAM32A, GPATCH1, NDUFA1, SPNS2, ANKRD20A3P, BRD4, MED27, NFIX, LAT, PTGES3, MIS18BP1, MRPS30, BSG, DRAP1, RAB39A, RPL28, TMEM161A, DEF6,
FOXD4L4, ACBD3, DGAT1, MYADM, NDUFB7, STUB1, ANKRD17, PRMT6, MUC6, SYT15, HAPLN3, ATP5MF, GPC2, LCE1A, PPP2R5B, WNT3, CLTC, NUDT18, TXN2, LAMTOR2, TMEM80, CGB2, DNAJC8, C9orf78, KLC3,
EEF1G, FOXD4, GTF2F2, ATP1A2, CRLF1, NARS2, NPRL2, CCDC185, RHEB, TBP, CPEB2, PTP4A3, TRPV2, GIGYF1, BOP1, PDXK, SYMPK, UBA2, ZBTB10, EIF3J, GIPC1, IFT140, EZR, ANKRD35, MAN2B1,
SCN4A, CELF6, BIRC7, ZFTA, KRTAP2-4, OAZ1, THAP11, DPH1, KRTAP2-1, KRTAP2-2, RIOX2, MRPL49, SPAG7, TBC1D16, VPS11, ADGRB2, ELP1, ORC4, SLC6A17, EMSY, NKAPD1, LARP1, MLLT6, VIRMA, MAD1L1,
SLBP, SRGAP2D, ELOA3P, DAPK3, GNAI2, IK, RIC1, RSRC2, MED16, TXN, ATP5MG, GPN1, DNAAF5, H2BC14, MRPL37, RSPH4A, ARHGEF16, CCP110, BLTP2, SLC38A2, CEP72, TMPRSS9, ENAH, FNDC3A, HNRNPF,
SETD4, SETSIP, SNRNP40, RBM33, PARG, MRPL42, R3HDM4, HEATR3, MED25, PCGF6, SPDYE2, SPDYE2B, TMEM132A, ABCA3, APBA3, MCOLN1, SNAPC3, CDRT15P3, ZNF784, POLR3GL, DDB2, NGRN, P2RX5, SKIC2, PRODH,
CD22, KRTAP10-9, DISP2, HNRNPDL, MVB12A, NFASC, SBNO2, TUBB2A, ANKRD49, ART5, FBXO10, PABPN1L, CMIP, TMEM44, MECR, PRODH2, BRCA2, FLI1, MMP17, NDUFB10, RAI1, SIGIRR, AGAP5, EHMT1, MIDEAS,
ADCY3, CHRNB1, BRD3, MRPS12, TINF2, USPL1, ATP8B3, RUBCN, OBSCN, AGPAT5, AMHR2, ARID1A, EFL1, SPEN, ZBTB47, DOCK8, GCM2, LIN37, NES, STAG1, ZIC5, C4orf46, GTF3C5, LIN52, MNAT1,
USP9X, COX7B, ZNF213, ABCD4, KRABD3, SAP130, LRRC47, ATPAF2, EPN1, MARCHF9, SKP1, TOE1, COA3, SNAPC1, ZNF513, EML3, H2AC25, PURA, USP17L2, CORO1B, USE1, HVCN1, PRPF39, H3C10, NANOS1,
UBR4, IER5L, PRAMEF13, PYGB, SNAP91, EPC2, ARHGAP9, IKBKB, OXCT1, NAA38, DPH6, DNM1L, PYROXD2, TMEM114, BMS1, MRM2, SPATC1, ARPC2, BNIP3, CMPK1, EXOC8, GBF1, NYAP1, SETD6, TLE3,
ANAPC15, MRPL36, NAA35, LCE2C, MFRP, RPAIN, BTF3L4, NIBAN3, ADGRG1, GRB7, HTRA2, LZTS3, ZNF771, FER1L5, PLIN4, IPMK, TNFAIP2, HOXC10, NDUFAF6, CDH24, PGBDF, ETNK2, GOLGA8R, COQ7, SRP68,
STIP1, PYM1, ATG9B, CD68, B3GNT3, CLEC11A, LMOD1, MAGED4, MAGED4B, MMACHC, ITGB7, KBTBD11, MAFF, MAPKAPK5, NDE1, SLC27A1, TMEM63A, INSRR, RNASEH1, CAP1, CILP2, DDI2, MT1X, TFB2M, TRIP13,
NOXA1, NSMCE2, NDUFB1, PCSK4, SLF2, FBXO11, ABR, SUN2, UPK3BL1, FTH1, GANAB, C1D, CCER1, SFSWAP, PCBP3, RPEL1, ALDH18A1, CLASP1, FBXO42, MTCH2, MYLK3, PHRF1, VWCE, FAM25A, MSH5,
NFATC2IP, SLC22A20P, TUBB4B, DDX59, ITGA3, IQSEC3, SLC38A7, ATXN1, CCDC144A, FBXL19, GPR146, NDUFAF5, SETD1B, CLEC3B, BORCS6, MRI1, NR4A2, ADAMTSL4, DGKI, PIP4K2A, MRPS35, NR2F6, RAB11FIP3, CPAP, WASHC5,
ZNF7, SCAF4, ARHGEF11, LIN54, SLC18A1, TOGARAM2, RBM4, AIFM1, DNASE2, MRPL54, SPC25, SZT2, SLC30A3, SMR3A, CHSY3, SCAMP3, NDUFS7, TRMT2A, ZZZ3, CDC34, MRPS15, NID2, SLC4A1, MMP23B, TBC1D10B,
TSPY1, KDM6B, FBXL12, NOSIP, SMNDC1, FAM221B, TBC1D17, ATP5F1E, GNB3, ATP5MGL, STEAP3, TMEM259, COL17A1, SNRPA, NCLN, UBE2D3, DDX39A, PPP1R35, OPA1, SLC39A7, ATP5F1C, CREG1, SBK2, SLC7A6, COG1,
PALB2, RIMBP3C, TPBG, ALS2CL, CCDC86, DCLRE1A, KCNJ15, NDUFS1, POU5F1, PSKH2, BBLN, CUX2, H2BC17, TPSD1, VAT1L, YJEFN3, ASPHD1, CHTF8, PNPLA7, DMPK, KLF2, TOB2, DROSHA, KRTAP4-12, NDUFB3,
DNAAF8, COG8, CSRNP1, MAGEE1, RAC3, ERICH6B, KCNJ12, MUC19, TSPAN10, CIAPIN1, NASP, S1PR4, SEC63, AGRP, CD276, CDC25A, TADA2A, ZFR, ATMIN, SMN1, SMN2, TMUB2, MAP7D1, ANKRD13C, NACA,
SFPQ, TECPR1, TPRKB, CAMLG, MT1H, RNF220, SDK2, CEND1, EPC1, PRAM1, RFXANK, SPIB, PEAK3, ELOVL1, EVI5L, GNA11, PSME4, SNX15, TSPYL1, TYSND1, EXOC1, HSPA8, NDUFB6, NUFIP1, RNASEH2C,
ANKRD20A1, CARD10, DUS3L, RABGAP1L, RAC2, AKT1S1, CHAMP1, KRTAP10-4, PYCR3, UBASH3A, FMOD, KIF15, MBTD1, MT2A, PLXND1, DOLPP1, ADGRL1, MTR, NELFE, RGPD2, RRAGA, STX8, ZNF333, OLIG1, PPP1R16A,
ZNF524, KIAA0513, LCE1B, MRPL47, MARCHF10, RAB35, ARMC9, ATP6V1H, BAGE, BAGE4, BAGE5, CACNA1S, FBXW7, RNF103-CHMP3, SLC1A5, TBX2, ATAD2, ILDR2, MAST4, CDCA3, TRIM47, CHGB, EPHX1, FMNL1, MUS81,
NDUFS8, PRKAB2, PRP4K, PNMA1, PTPRA, TGS1, A1CF, FHIP2B, MRPL40, ITGA10, LRRC37A3, BORCS8, SLC39A4, TRIM72, MIOS, SEMA6B, SPDL1, SYN3, MRPL24, OSBP2, DCAF13, MT1A, ZCCHC3, ZRSR2, KLHDC8A,
KRTAP4-5, CDC40, FAM90A1, SEZ6L2, TUBGCP4, NDUFS3, ERI3, NEDD1, C1orf198, CLUH, CCDC174, MCM10, PIDD1, AKAP12, NDUFV1, THOC6, YBEY, CASP8AP2, ELANE, MT1G, C14orf93, RHOG, RNF20, CGB3, DUS1L,
FAM25BP, FAM25G, HIGD1A, ABCC3, ASCC2, B4GALT3, KRT2, SH2D4A, TRIM11, NPAT, DMWD, KRTAP9-2, NRROS, RAB26, ULK1, CFAP251, ACSF2, FIRRM, CDH15, CEP97, TEPSIN, MPHOSPH8, MTRR, GSDMC, PEX26,
PEX5, VPS8, ZNF358, LCE2A, SLC67A1, ZWILCH, ACAN, CD79A, LEO1, H1-3, MIDN, ESPNL, HASPIN, KIAA1217, MUC16, RCCD1, COQ5, USP42, SACK1E, NID1, FAM167B, GGT6, GTF2A1, OSTC, PRAMEF17,
FAM157A, MRPS7, RAB44, ARMC6, AIP, H4C11, H4C12, CDCP2, PELO, BMAL2, CDC42EP4, FGFR3, LSM6, PTCHD4, TMC2, TSKU, ADD1, POU6F2, PVRIG, RANBP1, ATP6V1C1, CAPN8, GLP2R, PBX4, RCSD1,
SMIM22, DEPDC5, PLPPR3, UFSP2, AZIN1, CTAGE15, MLXIP, PRAMEF5, CLEC18B, TIMM23, ALG1L2, ANKRD40, DEPTOR, LSS, LOXL2, GATAD2A, UBE2Q2P16, ESPN, INS-IGF2, ZNF648, H2BC10, MYL12B, RPL22, CMTR2, KCNQ4,
SOX12, ATG4D, EMC4, GON4L, CFAP74, LINGO3, CACNA2D4, DBF4, KEAP1, MIER2, OGFR, ABHD8, EEF1A2, MRPS9, POLM, RAB6C, SFRP2, TBATA, YWHAZ, RBM4B, CRLS1, INPP4B, IREB2, RSL1D1, CEP85,
SLC5A9, SCUBE1, TAF4, ELOA2, ZCCHC8, ATP2A1, SPATC1L, TRMT1, ZNF699, RAB11FIP5, GDF2, TRIM46, PLAT, SHC2, URM1, AMDHD2, CEP164, CHKB, TLNRD1, RALGDS, RFWD3, EHBP1L1, HOOK2, MYO9B, RHOQ,
MEF2D, DNAJB1, ITPKA, LORICRIN, LRRC71, PAPOLA, SLX1A, SLX1B, SSC4D, ANAPC1, BRAP, EZH2, MED28, OPTN, SLX4, SPON2, THPO

Cells: OCI-AML-5 (Acute Myeloid Leukemia Cell Line)
Setup: Timecourse, 14 Doublings
Phenotype: cell proliferation
